Gene list: estradiol_mouse_mammary gland_GSE48884_ligand:115
Species: Mus musculus
Database: Enrichr library Ligand Perturbations from GEO
Study: GSE48884
Set type: genes differentially expressed after treatment with a ligand
Resource: http://www.ncbi.nlm.nih.gov/geo/

Up-regulated or higher (442):
1110006E14RIK, Lamc3, 1810010H24Rik, Lypd8l, 2310030G06Rik, 2810433D01Rik, Inava, 5830408B19Rik, 6030422H21Rik, 9630010G10Rik, Actg2, Actr3b, Adamts15, Adamts19, Adamts2, Adamts4, Adamtsl1, Adgra2, Adgrd1, Adgre1, Afap1l2, Agtr2, Akr1c14, Akr1c18, Akr1cl,
Aldoc, Alox15, Alox5ap, Alpl, Ano4, Anpep, Anxa3, Aoc1, Ap1m2, Apol9b, Aqp5, Areg, Arg1, Arsi, Asphd2, Atp8b1, B3gnt9, BB319198, BC022687, Bex1, Bmp8a, Bnc1, C1qa, C1qb, C1qc,
C1qtnf6, C3ar1, C4b, C77370, H2-T11-ps, Cacna1g, Calhm5, Calml4, Cbr2, Ccdc120, Ccl12, Ccl6, Ccl8, Ccl9, Ccn1, Ccn5, Ccnb2, Cd14, Cd163, Cd209f, Cd209g, Cd24a, Cd248, Cd34, Cd5l,
Cd68, Cd9, Cdc50b, Cdcp1, Cdh1, Cdh11, Cdk1, Cdkn1c, Cel, Celf4, Cfp, Chi3l1, Chst13, Chst8, Cilp, Cited4, Ckap4, Clca1, Cldn10, Cldn4, Cldn7, Cldn8, Clec10a, Clec4a2, Clec4a3,
Cnmd, Cnn1, Col16a1, Col17a1, Col18a1, Col1a2, Col23a1, Col7a1, Col9a1, Cpt1c, Cpxm1, Creb3l1, Crispld1, Crispld2, Crym, Csn3, Csprs, Csrp2, Cthrc1, Ctns, Ctse, Cxcl15, Cxcl16, Cxcl5, D17H6S56E-5,
D630039A03Rik, Pate6, Dio3os, Dkk3, Dmrt2, Dnm1, Dpysl3, Dsel, Dsp, Dusp4, Efhd1, Egr2, Elf5, Emilin2, Emx2, Enah, Epcam, Epgn, Ephb3, Espl1, Esrp1, Esyt3, Etv5, F13a1, F7,
Fam171b, Fap, Fat4, Fbn1, Fbn2, Fbp1, Fbxo31, Fbxw17, Fcer1g, Fcgr1, Fcgr3, Fcna, Fgl1, Fibin, Fkbp10, Flrt2, Fn1, Folr2, Fos, Foxi1, Fpr2, Frem1, Frmd6, Fst, Fstl1,
Fxyd3, Fzd2, G530011O06Rik, Gas6, Ggt1, Ggt5, Morrbid, Gm15867, Gm266, Hapstr2, Gpsm2, Gpx3, Greb1, Grem2, Gsta2, H19, Hacd4, Has2, Hhipl2, Hmcn1, Hp, Hpca, Hs3st6, Hsd11b2, Hspa1a,
Hspa1b, Htra1, Hunk, Id4, Ido1, Ier3, Ifi44, Ifi44l, Ifit1, Ifit3, Ifitm3, Ifitm6, Igfbp6, Igsf3, Il10, Il17b, Il17ra, Irf6, Irf7, Irx1, Irx2, Irx3, Irx4, Isg15, Islr,
Isyna1, Itga8, Itgb3, Ivl, Kank4, Kcnk1, Kdelr3, Kdf1, Klc3, Krt15, Krt18, Krt19, Krt4, Krt6a, Krt7, Krt77, Krt8, Lad1, Lama1, Lama2, Lamb3, Lcn2, Lgmn, Lgr6, Lilrb4a,
LOC100048884, Loxl1, Loxl2, Lrg1, Lrp1, Lrrc15, Lrrc17, Lrrc75b, Lrrc8e, Lum, Lyve1, Mab21l1, Macc1, Melk, Mex3b, Mfap5, Mfsd2a, Mgl2, Mmd2, Mmp14, Mmp19, Mmp2, Mmp3, Moxd1, Mrc1,
Mrgprf, Ms4a4c, Ms4a6c, Ms4a6d, Ms4a7, Ms4a8a, Mt1, Mt2, Mtcl1, Mtmr7, Muc1, Muc15, Mup10, Myh2, Nfil3, Ngef, Ngfr, Niban2, Nipal2, Nnat, Npl, Ntf5, Nxn, Nxnl2, Oas1a,
Oas2, Oasl1, Oasl2, Ogn, Olfm4, Olfml3, Osr1, Oxtr, P2ry6, P3h3, P4ha3, Padi2, Padi4, Pafah1b3, Pamr1, Papln, Pbk, Pcp4, Pcsk5, Pdgfc, Pdgfra, Pdpn, Penk, Perp, Pf4,
Pgr, Pheta2, Phlda1, Pirb, Pla1a, Plac8, Plek2, Plekhh1, Plet1, Plod2, Plppr3, Prg4, Prom1, Prrx2, Prss35, Prss8, Prtn3, Ptprf, Ptpro, Pycr1, Rbm20, Rbp1, Reg3b, Rerg, Rhou,
Ripk4, Rnase2a, Rnase4, Ror2, Rpp25, Rspo1, S100a6, S1pr2, Saa3, Scin, Sdc1, Serinc2, Serpinb11, Serpinb5, Serpinb8, Sertad4, Sftpd, Sgcg, Sh3pxd2b, Slamf9, Slc15a2, Slc16a12, Slc22a4, Slc44a4, Slc5a5,
Slc5a8, Slc6a15, Slc7a5, Slco2a1, Slfn4, Slitrk1, Slpi, Snai1, Snai2, Sned1, Spint1, Spon1, Spon2, Spp1, Sprr1a, Srpx, St14, Stard8, Stc2, Stmn4, Hc, Tead2, Tfap2c, Tfpi2, Tgfb2,
Tgfb3, Tgm2, Thbs1, Thy1, Timp1, Tiparp, Tlr13, Tlr2, Tmc4, Tmem119, Tmem40, Tmem45a, Tmprss11a, Tmprss13, Tnfaip6, Tnfrsf12a, Tpbg, Tph1, Trabd2b, Trib3, Trim29, Trim30d, Tslp, Tubb2b, Tuft1,
Urah, Vash1, Vasn, Vat1l, Vgll3, Vsig4, Wasf1, Wfdc17, Wfdc18, Wfdc2, Wfdc21, Wif1, Wnk4, Wnt2, Zbp1, Zbtb8b, Zmynd15

Down-regulated or lower (157):
Rasal3 Slc2a5 Elovl6 Gpr174 Slc27a2 A130064L14RIK Hvcn1 AI504432 E430014B02Rik Gimap8 Alb B3gnt5 Il7r Iglc2 Dmxl1 Zfp758 Zfp677 Zfp960 S100a9 Ncan 9530002B09Rik AI661384 Angpt1 Dbp Kcnk2
P2ry10 Syt12 Fcmr H2-Oa Adcy10 Zfp979 Prdm8 Fabp5 Acss2 GM3601 Abhd1 Igkv6-23 Cd274 Rgs5 Cd6 5830435N17Rik Ucp1 H2-Q10 Csn2 S100a8 Pla2g2e LOC433053 Ccl5 Ppara Paqr9
Gm7072 LOC381765 Trat1 Igkv8-30 Ces1f Iglc3 AU015603 Hmgn5 Hephl1 Zfp62 Cldn5 Pou2af1 Cox7a1 Wap Klra20 Rnf152 Ucp3 Parm1 Zfp874a Cd8b1 Ppargc1a A130040G06RIK Unc5a Cidea
AI844685 Svs4 Glycam1 Aspg Npr3 Sycp3 Stat4 Gimap4 Zfp932 Cd79a Plcxd2 Haus3 AY512938 Fgg Dapl1 BB045044 Tcra Zfp51 Stk17b Kcnh2 Sorl1 9630013D21Rik Slc16a7 5830407E08Rik B230337E12Rik
A530053G22Rik BC035044 Cd3d Tbc1d10c Traf3ip3 Cpt1b Pglyrp2 Cd79b Hal Trav9d-3 Nexn Sbk1 Lrif1 A130071D04Rik Serpina1a Apol7c Xlr4c Cxcl9 Gm14326 Tcf15 Fcrl1 Ccr7 Klrd1 Chdh 2900052N01Rik
Gbp2b Cpn2 Jchain Zfp760 Nr1d1 Tnfrsf13c Igfbp3 Zfp429 Tmem182 Sucnr1 Mtarc1 Rbp7 Gbe1 Poln Tbx21 Ltb 2010003K11Rik Ngp Vmn2r84 Cd27 AI317395 Actc1 Zfp386 A530030E21Rik Ms4a1
Acot11 Elovl3 Cd3g Cyp2f2 Abhd3 A630081D01Rik Otof Gimap9
